KU-C104488
Homo sapiens, Enrichr library LINCS L1000 Chem Pert Consensus Sigs

Set type: genes differentially expressed after treatment with a drug or compound
Resource: https://maayanlab.cloud/sigcom-lincs/#/Download

Up-regulated or higher (249):
A2M, ABL1, ACP5, ACSL1, ACSL5, ACSM3, ADCY1, ADGRG6, AGAP1, AGR2, ANKMY2, ANKRD28, ANXA10, APOLD1, ARFGEF2, ARID5B, ARL6IP1, ASAP2, ASPM, ASXL2, AURKA, BAZ2B, BMI1, C2CD5, CA12,
CAPG, CASP10, CCN2, CCNA2, CD74, CDC16, CDH1, CDK17, CDK19, CDKN1B, CDKN2C, CENPE, CENPF, CHST2, CIT, CLCN3, CLIC3, COL15A1, COL5A2, CPA3, CREB3L2, CREBBP, CRISP3, CSF2RB, CSGALNACT1,
CUTA, CX3CL1, CXCL14, CXCR4, CYP24A1, DCBLD2, DDX42, DHRS1, DHRS11, DHRS2, DKK1, DLC1, DMXL2, DPYD, DUOX2, EFNB2, EHBP1, EIF2AK1, ELF5, EMP3, ENC1, ENTPD1, EPCAM, EPN2, ERBB2,
EXOC7, FAIM, FAM3C, FARP1, FXYD3, GABRP, GALC, GALNT1, GALNT10, GNE, GREM1, GRIA2, GSAP, GTF3C2, HAS2, HBZ, HEPH, HERC1, HERPUD1, HGSNAT, HLA-DOB, HS2ST1, HSD17B11, ICAM2, ID1,
IGFBP1, IGFBP5, IRS1, JAG1, JCHAIN, KAT6B, KCTD14, KIF14, KIF18B, KIF20A, KIF4A, KIF5B, KRT23, KRT7, KYNU, LCN2, LMO4, LOXL2, LRBA, LTBP1, LTF, LXN, MAN1A2, MANSC1, MAP4K3,
MAP4K4, MAPK13, MCFD2, MCM3AP, MCTP1, MICAL2, MINK1, MLPH, MRTFB, MSANTD2, MTCL1, MYBL1, MYH10, NAV2, NBAS, NCOA1, NDC80, NEK2, NOTCH2, NPAS2, NPTX1, NRP1, OLFM4, PAFAH1B1, PAPSS1,
PDE4A, PDGFC, PDZK1IP1, PHF1, PHF3, PHIP, PHKA1, PHLDA1, PIK3CB, PIP5K1B, PKP4, PLAT, PLBD1, PLIN2, PLK1, PLK2, PLPP2, PLPP3, PLXNC1, PODXL, POGZ, POSTN, POU2AF1, PPP2R5E, PRAME,
PRC1, PROM1, PSCA, PSRC1, PTPN12, PTPRN2, PTX3, PUM2, PWP1, QPCT, R3HDM1, RALBP1, RANBP2, RASGRP1, RGS4, RHBDF1, RHOB, RND3, RNF128, RNF144A, ROCK2, RRBP1, S100A12, S100A6, S100A7,
S100P, SACM1L, SATB2, SEC14L1, SFRP1, SLC24A3, SLC26A2, SLC2A10, SLC6A14, SLTM, SMYD3, SP3, SPOCK1, SRGN, SRPK1, STAG2, STC1, STK38, TACSTD2, TAOK3, TBX2, TCERG1, TCN1, TFF3, TGM2,
TGOLN2, TLK1, TLK2, TM9SF3, TMEM131, TMEM158, TMEM214, TNFRSF17, TPM1, TPSAB1, TPSB2, TRIB2, TRIM24, TRIM44, TRPS1, TRPV2, UBR4, VEGFA, WDR6, WDR7, ZC3H11A, ZCCHC8, ZFP36L2, ZNF638

Down-regulated or lower (247):
RRAS2, BUD23, HSPB8, BIN1, ELOC, SLC1A1, C1QBP, SPARC, SH3BGR, PTGDS, DCN, FIS1, LSP1, UCHL1, CDK2AP2, FAR2, PIN1, CLU, TPD52L1, IGLL1, AKIRIN1, IGFBP2, SLC1A3, DDX3Y, IFI27,
JPT1, POPDC3, IFITM3, BCL6, DNAJA1, SPON1, ZMAT3, ASS1, G0S2, PRDX4, POLE3, SLC3A2, AKAP12, TUBB, MYOM1, GCH1, PFKFB3, MYL6B, ME1, GPX1, ACTB, CNBP, GGH, GSR, AHCY,
TNNC1, CASP7, AK1, SERPINF1, IFRD2, DSE, DUSP2, IFI44L, CAPZB, ADH1B, ALDOA, GSTA1, PPP1CA, YBX1, PLA2G2A, TPM2, IRF8, IFITM1, DNTT, CCND2, EGR1, CDC42, ADH5, IDI1, HILPDA,
AK2, GYG1, HSPA8, MID1IP1, YIPF5, RBBP4, LTB, BHMT2, ANG, PKM, TTN, EGR2, EEF1D, GNAS, TMEM50B, PON3, HMGCS1, PCBP2, COMP, TMEM47, REEP1, DAZAP2, ELP5, GATM, SELENOT,
CSTA, ARPC1B, CD81, IRF7, TAF10, TSPAN31, GPI, CCDC85B, SLC38A1, IFITM2, RYR1, PPID, SCG2, FXYD1, PTGIS, IL6R, KCNE4, CCN5, TUBA4A, RER1, TUBA3D, GAS1, LMCD1, ACKR3, NAT1,
CD52, ACOT9, PLIN3, S100A2, COPE, EIF5A, RIDA, MRPS12, PRDX6, PRPF4, SLCO3A1, RFC2, EIF1AY, TFPI2, DMAC2L, OSER1, SST, HOXC6, ACOT7, ACAT1, ATF3, CD99, TAGLN2, CSF1R, SIGIRR,
MN1, LGALS3BP, BANF1, CNIH4, MKNK1, HSD11B1, SC5D, NEFH, MXRA7, SCML1, PPA1, GALNT14, RARRES2, MAL, MMP10, S100A10, ESD, MAFB, GPX3, UBE2G2, AK4, PPP1R1A, ITM2A, FPGS, MTHFD2,
SNX7, CILP, LACTB2, CYB5A, SERPINE2, EIF2S3, THBS2, CDK4, C7, POLR2I, NINJ1, ACTA2, ZNF44, MLF1, SLC15A2, IFNGR1, SHMT2, IL13RA2, PLAAT3, IGFBP6, FBXO11, RBM3, RGCC, NPDC1, CDO1,
BSG, TRAM1, ARPP19, SMAD1, HSP90AA1, SRSF1, FABP5, RRAD, HOXC10, PGAM1, PSAP, SET, GNB2, SEC61G, CDK9, POLD4, UFM1, TMEM259, PTHLH, SLC16A1, SLC2A5, ADIRF, TRIM16, RPL36, SYBU,
PRELP, KLHL21, HMOX1, PCSK6, GSTP1, KLHL41, ADGRG2, STK10, THBS4, GRK2, MPO, NRN1, CRK, MAB21L1, MAP7, P4HA1, NR0B1, PDZK1, L1CAM, APOA1, MYBPC1, MAOB
